# Rna-Sequencing Glioma Adjacent Tissue GSE136000 1

Organism: Homo sapiens
Source: Enrichr library RNAseq Automatic GEO Signatures Human
Set type: genes differentially expressed between conditions of a GEO RNA-seq study

Up-regulated or higher (250):
LMO1, MMRN1, ASPM, TICRR, ZNF492, PIK3AP1, TUSC3, CDK1, RBM43, OASL, USP6, DLGAP1, TRMT10A, KLHL13, TENT2, DDX20, CRABP1, WDR5B, IGSF6, LINC00674, ZKSCAN4, MYT1, VASH2, RP11-15H20.8, ODAD1,
FAM90A2P, PTCHD3P1, DAB1, H2BC6, NUDT5, ECRG4, SAMD11, THAP2, BORA, NEK8, CTC-359D24.3, CTD-2192J16.22, ZNF181, EFNA3, KLRC2, LRRN1, WDR53, TIGD7, H2AC18, RP11-382D8.5, KCNT2, CDKN2C, PIMREG, THSD4, RIOK1,
MST1P2, MEX3B, NPIPB9, FGD2, CTD-2116N17.1, MARK1, COMMD10, P2RY12, ITGB3BP, H4C11, RP11-12A20.4, CCNB2, FGF14, MPIG6B, BMP2, DHFR2, E2F2, PYGO1, KAZALD1, ZNF93, SHD, NLRP4, NETO1, RNF122, MYCL,
SULF2, SLC5A2, BCL9L, LRRC10B, CBX2, RP11-977G19.10, TPRKB, WNT6, RAB6C, GON7, HOXD11, CMPK2, TROAP, NOL4, HEXIM2, LBHD1, BHLHE22, CA8, LNP1, PIGBOS1, MND1, SYT6, SLPI, CELSR3, RANBP17,
DLX1, RAB28P5, ZBTB41, UBE2C, CD27, SCRT2, APOBEC3D, LDLRAD2, USP32P3, INO80B, ZNF804A, KITLG, AZU1, DSCAM, ZNF433, DNAH10, SLITRK3, ARL6IP6, SORCS3, NUP42, IGHG4, AGBL3, GTPBP8, TRAPPC4, FJX1,
MST1L, TXNDC9, PAK5, PCDHB2, GPX7, MEX3A, SLCO5A1, HSFX2, SRPX, SPN, SLITRK1, YTHDF2, RNF180, NLGN4X, MTF2, KIF4A, C6orf163, GRID2IP, PANX1, TAS1R3, MMP24, HAPLN1, ERVMER34-1, CTTNBP2, TOX3,
SYNDIG1L, PHF20L1, TMCC1, TMEM100, PBLD, PCDHGC4, IMMP2L, CENPS, MICU3, FAM171A2, JAZF1, GPR135, MX2, SP4, CDIPTOSP, FOXM1, NEU4, GABRQ, SOX4, TACC3, GDPD3, ARMCX1, CA9, PCDHB4, DENND1B,
TREM1, C1orf74, RAD51, ZNF566, ANKFN1, SLC25A46, NOVA1, HAS2, GPR65, PCDHGA2, INSM1, IGLC1, BCL11B, RAB2A, RBMX, DNAI1, NOG, TECRP1, POC1A, SIGLEC5, CCDC17, HTRA4, ELAVL4, DCX, PMS2,
NPPA, RP11-468E2.1, WNK3, FAM151B, FERMT1, DDIAS, RP11-111K18.1, MELK, DOCK11, STC2, HMX1, CENPU, CEL, ISL2, CASTOR2, HOXD3, ADM2, DLX6, NID1, ACOX3, FAM117B, CKS2, PIH1D2, UST, SCN9A,
CFAP300, IGFBP2, GPR82, MMP16, AASS, ZC3H12B, ZNF85, CFAP44, MDK, PTRHD1, CHIT1, AC145212.2, TMSB15A, ANKRD44, PCNA, SPSB4, RAB42, FIBIN, F8A3, GRIK3, TMEM177, CDCA5, SLC35F4, GPC2, NCAPG

Down-regulated or lower (250):
AQP4, GRIN2C, NPTXR, INF2, RAB26, SYT5, ZFR2, TMTC2, PTGDS, PMP22, MT3, ZDHHC11B, ANKRD33B, THY1, SHROOM1, SEMA4D, SCG5, SCN1B, MT1E, LHPP, SEPTIN4, STXBP6, S100B, MOBP, FXYD1,
SLC6A8, NSMF, NRBP2, BEGAIN, PPP1R1B, NACC2, PCP4L1, MAP1A, AC255361.1, CNP, NBL1, F3, MCF2L, SORT1, MOG, PLEKHH1, ASPHD1, NFASC, SNCG, TMEM63A, CAMKK1, ARHGDIG, CD22, SPX, MFSD2A,
TAMALIN, FAIM2, LMTK1, TMEM63C, IL27RA, ST6GALNAC6, OPCML, CALM3, BBLN, SERPINI1, PHYHIP, EMID1, CMTM4, CBR1, PLPPR2, CEP170B, GPI, TPRN, GP1BB, NTM, PGCKA1, MAPK8IP2, FNDC9, TLE5, LCNL1,
TMEM130, SNORC, LGI4, IPO13, C1QL2, GOLGA7B, PLP1, DGKZ, NPDC1, CHRDL1, MBP, CRAT, PNMA3, ERBB3, MAP1LC3A, SDHA, ST3GAL1, NDRG2, MGAT5, PNMA8B, PRKAR1B, GNG3, COBL, FAM153B, PTPRE,
CA11, MGLL, ADARB1, FGFR3, NTRK3, BCAS1, SFXN5, SELENOW, MTURN, NRGN, ATP1A2, FKBP8, DAAM2, ST18, CNST, KIF13B, CLASRP, MTUS1, SEMA3B, KIAA0930, ALS2CL, FGF1, SLC25A23, COXFA4, RP11-403I13.4,
MEGF6, CLDN11, BAALC, STARD9, DNAJB2, TPPP, GABRD, ADARB2, PLEKHB1, MYRF, RAPGEF3, KCNH3, MAPK3, SELENOM, MAST3, HID1, PNCK, FCHO1, RNF175, ZNF251, MAG, COL5A3, ABCA2, HIP1R, PICK1,
TMEM151A, IRAG1, CES4A, ADIRF, RP11-619A10.1, CNTNAP4, CLDN10, PACS2, GLUL, EPHB6, RASA3, AQP1, ITPK1, YJEFN3, TPRG1L, JAKMIP3, SPNS2, CHADL, KIF1A, CERCAM, SRCIN1, SLC27A1, BOK, CEND1, CST3,
CALM1, RAB40B, NPM2, SLC25A18, LPAR1, ALDH1A1, AK5, ITPKA, C1orf115, DBNDD2, LOC102724560, GDI1, CNTN2, SLC1A3, LAMB3, ERMN, PPP1R14A, COL4A5, UBB, FAM107A, DHCR24, KCNQ2, LYNX1, UROS, ITPKB,
ENPP2, RABAC1, PKP1, PIP4K2A, SLC1A2, KBTBD11, MRPL41, CLDND1, CSRP1, DACT3, ECM1, MYO1D, ST8SIA5, IQSEC1, CKB, SLC5A11, CFAP410, OPALIN, TRPV6, PAQR6, PRNP, EIF3C, TTYH2, VAMP1, FOLH1,
WDR27, SNCB, MAPK8IP1, CBX7, KCNS1, B3GAT1, TF, TUBB4A, PDXK, TMEM235, S100A1, SHTN1, APOD, ARC, AIFM3, SCD, TMC6, RPH3A, SLCO1A2, ABHD17A, FEZ1, IDS, GPRC5B, PIM3, LAMP5

Study: GSE136000
